# AA-35-VH74_0.1uM

Organism: Homo sapiens
Source: Harmonizome dataset NIBR DRUG-seq U2OS MoA Box Gene Expression Profiles
Set type: drug perturbation
Association: gene-drug perturbation associations by differential expression of gene following drug perturbation
Measurement: gene expression by RNA-seq

Dose=0.1uM, Piribedil, Dopamine D2 Agonists;alpha2-Adrenoceptor Antagonists;Dopamine D3 Agonists targeting DRD2, DRD3 (Novartis, 4850)

Increased expression (5):
- RPLP1 (ribosomal protein lateral stalk subunit P1)
- HSPA8 (heat shock protein family A (Hsp70) member 8)
- RPS29 (ribosomal protein S29)
- RPL38 (ribosomal protein L38)
- RPS21 (ribosomal protein S21)

Decreased expression (47):
RPL11, NFKBIA, RXYLT1, LRRC37B, SF3B6, RBPJ, PPDPF, TARDBP, MYL6, BRF2, RPS14, ALDH9A1, GFM2, CDC20, HRNR, CERS6, UBAP2, SAV1, TOR1B, CDC42BPA, IFNGR1, CMTM3, SPG21, WTAP, ZNF740,
STYXL1, DCAF7, DAND5, DNAJC11, MAGED1, LDHB, RNF11, FHL2, USP21, KIF5B, FAM241B, TRO, FRMD5, ASIC1, MCMBP, ZSCAN29, C1orf216, RHNO1, CREB3L1, NABP2, FLII, MAPRE1

Link: https://pubchem.ncbi.nlm.nih.gov/compound/4850
